Organism: Homo sapiens
Source: Enrichr library LINCS L1000 Chem Pert
Set type: genes differentially expressed after treatment with a drug or compound
Resource: https://clue.io/

Up-regulated or higher (67):
AAK1, ACAA2, ACOT9, AKAP13, AP1M2, APEH, AREG, ARHGAP11A, ARHGAP25, ARHGEF16, ARPC4, ASCL2, ASMTL, ATAD2, ATG3, ATP2B1, ATP2B3, ATP5MG, ATP6V1E1, BARD1, BRD3OS, CACNB1, CASP10, CCR1, CDX2,
CIB2, CLIP1, CRB1, CTSL, CUL9, CYP2R1, DAAM2, DECR1, DOCK5, DPY19L4, HACD3, HSPG2, HTR1B, HTR5A, HTT, IL6ST, ITCH, ITPR1, KERA, LINC00472, MAP2K2, MOG, MZF1, NOC2L, NOS3,
NOX1, NPAT, NVL, P2RY13, PLK1, PMS2P5, PROM1, PSD4, RENBP, RMC1, RPAP1, RRN3, TBC1D1, TMEM132A, TMEM161A, WDR26, WEE1

Down-regulated or lower (74):
- APOOL (apolipoprotein O like)
- MTCL1 (microtubule crosslinking factor 1)
- HCG4B (HLA complex group 4B)
- CDC14B (cell division cycle 14B)
- BCAT1 (branched chain amino acid transaminase 1)
- MTERF3 (mitochondrial transcription termination factor 3)
- BEND5 (BEN domain containing 5)
- ANKRA2 (ankyrin repeat family A member 2)
- BABAM2 (BRISC and BRCA1 A complex member 2)
- MAMLD1 (mastermind like domain containing 1)
- ASF1B (anti-silencing function 1B histone chaperone)
- PYGL (glycogen phosphorylase L)
- ZNF821 (zinc finger protein 821)
- CACTIN (cactin, spliceosome C complex subunit)
- ZNF79 (zinc finger protein 79)
- DCUN1D4 (defective in cullin neddylation 1 domain containing 4)
- ARTN (artemin)
- REEP4 (receptor accessory protein 4)
- GZMB (granzyme B)
- GNL3L (G protein nucleolar 3 like)
- TMCO1 (transmembrane and coiled-coil domains 1)
- GP9 (glycoprotein IX platelet)
- CHIC2 (cysteine rich hydrophobic domain 2)
- PLXNA1 (plexin A1)
- NQO2 (N-ribosyldihydronicotinamide:quinone dehydrogenase 2)
- DAXX (death domain associated protein)
- EIF3H (eukaryotic translation initiation factor 3 subunit H)
- CYP51A1 (cytochrome P450 family 51 subfamily A member 1)
- CTDP1 (CTD phosphatase 1)
- NPEPL1 (aminopeptidase like 1)
- SPPL2B (signal peptide peptidase like 2B)
- MRM2 (mitochondrial rRNA methyltransferase 2)
- L3MBTL1 (L3MBTL histone methyl-lysine binding protein 1)
- LDHC (lactate dehydrogenase C)
- BAIAP3 (BAI1 associated protein 3)
- SOX11 (SRY-box transcription factor 11)
- ATXN2L (ataxin 2 like)
- RPA1 (replication protein A1)
- PRKAR1A (protein kinase cAMP-dependent type I regulatory subunit alpha)
- ACO2 (aconitase 2)
- EDA2R (ectodysplasin A2 receptor)
- IPPK (inositol-pentakisphosphate 2-kinase)
- ZNHIT2 (zinc finger HIT-type containing 2)
- APC (APC regulator of Wnt signaling pathway)
- WSB2 (WD repeat and SOCS box containing 2)
- FBXO21 (F-box protein 21)
- CRYGC (crystallin gamma C)
- PPP1R17 (protein phosphatase 1 regulatory subunit 17)
- RGS5 (regulator of G protein signaling 5)
- AP3S2 (adaptor related protein complex 3 subunit sigma 2)
- SPINK2 (serine peptidase inhibitor Kazal type 2)
- HMBS (hydroxymethylbilane synthase)
- GPRASP3 (G protein-coupled receptor associated sorting protein family member 3)
- ACOX1 (acyl-CoA oxidase 1)
- GAS2 (growth arrest specific 2)
- WNT7A (Wnt family member 7A)
- ADRA1A (adrenoceptor alpha 1A)
- CD8B (CD8 subunit beta)
- TBC1D31 (TBC1 domain family member 31)
- MROH9 (maestro heat like repeat family member 9)
- ZNF83 (zinc finger protein 83)
- AASS (aminoadipate-semialdehyde synthase)
- SZRD1 (SUZ RNA binding domain containing 1)
- ZNF862 (zinc finger protein 862)
- ITM2B (integral membrane protein 2B)
- APOE (apolipoprotein E)
- KIF18B (kinesin family member 18B)
- ZNHIT6 (zinc finger HIT-type containing 6)
- FNDC3A (fibronectin type III domain containing 3A)
- IL16 (interleukin 16)
- ATP9A (ATPase phospholipid transporting 9A)
- ZNF783 (zinc finger protein 783)
- CCDC25 (coiled-coil domain containing 25)
- ZNF91 (zinc finger protein 91)

Gene set: CPC008 HEPG2 6H-ncgc00182554-02-10.0
